# Xanthinol

Organism: Homo sapiens
Source: Enrichr library LINCS L1000 Chem Pert Consensus Sigs
Set type: genes differentially expressed after treatment with a drug or compound
Resource: https://maayanlab.cloud/sigcom-lincs/#/Download

Up-regulated or higher (247):
CHD7, S100A8, PLN, TEK, BTBD3, SERPING1, TFR2, ABCA8, ACOX2, GUCY1B1, CDK6, LMO2, NDUFS1, MPZL2, CRYM, GOLGA8H, MECOM, IPCEF1, THSD7A, LDLRAD4, MPO, CFB, LXN, CRISP3, DEPTOR,
EFNA1, ADH1B, ROCK2, NR2F6, HIVEP2, TXNDC9, HLA-DQA1, PDLIM3, NCAM1, CCN2, CEACAM5, HIGD2A, TACSTD2, CEACAM6, LAPTM4B, ARHGDIB, MCM7, CPM, PDLIM5, ATF5, EXT1, GPSM2, CEACAM1, CD200, DDX39A,
MYB, RFTN1, BPI, ID3, CDH5, C3, EXOSC8, F2RL1, TUBB4B, PUF60, PABPC4, NQO1, STX1A, AHCY, IFITM3, ADGRL4, CYCS, CALCRL, S100P, NOL4, ASS1, AGPAT5, SDC1, ADI1, GOLM1,
SRPX, ADGRF5, PON3, IGF1, RYBP, MPC1, GPX1, EFHD1, TUBB6, CFAP20, FAM171A1, NEK2, ALDH1A2, PCNA, LCN2, MGLL, NAA15, ARHGAP29, IDH2, PCDH9, CYTL1, CILP, SYT17, TOR1A, LY6H,
TUBA4A, TUBA1A, AZU1, SERPINE2, RNF167, NMT2, RPS4Y1, AK1, ESR1, TGFBR2, ERG, CLEC11A, ASNSD1, CXCL8, APOC2, UBAP2, F2R, ELF3, FAM3C, CLC, WASL, VTCN1, NR3C2, AEBP1, SLCO1B3,
F12, HSPH1, VPS28, IKZF1, HMGA1, FPGS, ADH1C, PALMD, ECM1, EDN1, MMRN1, TXN, IMPDH2, NBL1, TMSB15A, PTPN3, EXPH5, HOPX, ACSL5, UBR7, MEF2C, OGN, ASRGL1, ICAM2, CSRP1,
CYC1, GNAS, PHYH, SIKE1, CAST, NUP85, SFRP4, EREG, TMEM204, GRB14, ECM2, UBE2E3, FRZB, RTN2, DIPK1A, DACH1, DEGS1, APOD, OSR2, HAT1, SAA4, PDCD4, RGCC, MMP7, PDP1,
ENC1, COX7A1, DEFA4, ALDH1A1, ACSM3, CLDN4, PIK3R1, PLAC8, TMC5, BSPRY, LBP, MYO6, WFDC2, CIAPIN1, ISG15, PER2, NFIB, ALDH1A3, BOP1, PROM1, SERPINF1, SRGN, AQP3, LTF, IFIT1,
ELANE, OLFM4, CKS2, SLPI, ANXA1, CDC20, MGP, CXCL14, NPY, MSX1, NVL, ASF1A, ITGB1BP1, DEFB1, TMEM231, CELF2, VAMP8, TIE1, STOM, SCGB2A2, ST6GAL1, PRR7, GABRP, TNFRSF21, CD69,
SP3, HERC6, ARL4A, LGALS1, IGFBP1, SORBS2, NR4A2, IFITM2, OXA1L, TIAM1, CEACAM7, TPPP3, SCGB1A1, EMCN, S100A9, CTSG, PRG2, ELF1, ASPN, PPL, CP, SCGB2A1

Down-regulated or lower (246):
CPB1, UBE3C, FLNA, CHI3L1, RAB11FIP1, VNN2, CLEC7A, GGA1, COL6A2, IDO1, CASP1, SERP1, BCAT1, KLK1, HILPDA, RNF128, ENO2, C5AR1, AIM2, BCL2L13, CPVL, FGL2, CA2, JAK2, SERPINA5,
MAT2A, TMT1A, PLOD2, CA9, STC2, TWIST1, CCNG2, FBN2, BCL6, RAB29, L1TD1, UCHL1, TRAPPC3, COL6A1, DMBT1, SLC11A1, ZNF586, DNAJA3, KCNJ15, SOCS1, TNFRSF11B, SDC4, MME, NRCAM, CXCL11,
FBXL5, HSPA8, RHOC, SLC2A1, CST3, FOXF2, TLR2, LSS, TNFAIP6, LPL, CBX1, PAM, HEY1, OXTR, GSTA4, FZD7, MAGEA12, FABP7, TRIB2, SDF4, TUBB2B, KCNE4, COL7A1, LMBRD1, TSPAN13,
P3H2, NOTCH2NLA, NPL, CHN1, CA8, SDC3, ADAMTS1, CBX7, SERPINB2, AUTS2, CD36, CYB5R2, REG1A, PLD3, ME1, GJA1, IGFBP5, P4HB, GZMB, CXCL9, HOXC6, EIF5A, SELENOP, MYBL1, CD86,
PHLDA1, NCF2, HLA-DQB1, CBS, DHRS2, SLC39A6, CREBL2, TFF3, SLC16A1, SPINK4, TPBG, ALCAM, NQO2, IVNS1ABP, CDIPT, ATP6V1B2, CD8A, SLC7A8, DSP, TPP1, PRF1, LUC7L3, IL24, ADD3, IL13RA2,
GPX3, STUB1, CNPY3, CHN2, CADM1, TENT5A, ZNF91, MXI1, NANOG, ID4, PDGFC, MAPK1, CXCL10, TREM1, IRS2, ITK, GANAB, MAGEA1, DDIT4, SRSF1, QKI, FOXD1, ATG101, TFAP2C, ZNF589,
VCAM1, FGFR1, KAT2B, SLC2A3, NPIPB3, BEX1, SH3TC1, COXFA4L2, TMEM158, MT1M, RRS1, MTCL1, SNX11, ATP6V1D, BICC1, NADK, DMXL2, ASNS, PSG5, SERPINA1, TNS3, SLC25A37, LIN28A, HOXB7, ADM,
CYBB, OGT, CRYAB, CXCL13, TYMP, LCP1, MKNK1, STAB1, CST1, MAGEA6, CCR5, DEFA5, SLC39A14, FN1, DDX17, COPS7A, PGGHG, HSPB8, TLR4, PTX3, PSAP, SLC25A1, GSTM3, SPATA20, TNC,
HIC2, FPR1, CDK5RAP3, ZNF652, SKAP2, DVL3, MICALL1, CLTC, ARPP19, EPHB2, HMG20B, CHST2, DMD, SLC7A7, MMP19, PI4KA, TMEM259, CAPN15, CCN3, MNDA, PLP1, SCRG1, MAGEA3, REG1B, RSAD1,
IL2RB, PRKD1, HLA-G, LSP1, LGALS2, BCL2A1, DAB2, SLC6A8, PTPRZ1, FGFR3, REG3A, PFN2, DLK1, TBX3, HMOX1, PLXNB2, CD163, KIF1B, IL1R2, CCDC86, NAGK
